Gene set: Down-regulated Proteins In Muscles Of 10 Mon HD Q175 Vs Q20 Mice PXD010957
Species: Mus musculus
Database: Enrichr library HDSigDB Mouse 2021
Set type: gene signatures collected for Huntington's disease research
Resource: https://www.hdinhd.org/

Genes (233):
Abcc9, Actn4, Ada, Adam17, Adamts1, Aldoa, Ampd1, Anxa6, Arfrp1, Arid4a, Asb12, Asb2, Atg4a-ps, Atp2a1, Atp2a3, Atp2c1, Aurkaip1, B3gat3, Bcar3, Bmper, Braf, Calb1, Cald1, Calm1, Calm2,
Calm3, Camk2a, Capn8, Cast, Cav2, Ccdc62, Ccn1, Cd99, Cdv3, Cebpb, Celf2, Cenpe, Chdh, Cisd1, Clec16a, Clk3, Coa5, Cog1, Cox11, Cpb2, Ctdnep1, Ctdsp1, Ctnna2, Cul3, Cul4a,
Cyth3, Dctn6, Ddx24, Ddx41, Ddx50, Dglucy, Dhcr7, Dnaja2, Eloa, Elob, Exd2, Fam185a, Fbxo32, Fbxo40, Fchsd1, Fdps, Fem1a, Fgfbp1, Fgfr1op2, Fhl3, Gale, Ghr, Gmpr2, Gpcpd1, Gpn1,
Grid2, Gtf3c1, Gucy1a1, H2ac21, Habp2, Hacd2, Hddc2, Hdhd2, Heatr5a, Hk2, Hmgcs2, Inpp5d, Iqcb1, Itfg2, Itm2c, Kctd15, Kptn, Lancl1, Ldb3, Ldhb, Lgals8, Lman2l, Lrig1, Lrrc1, Ly6e,
Lypla2, Mad1l1, Manba, Map2k1, Map2k6, Map4k2, Mcm3ap, Me1, Med1, Metap1, Mettl22, Mknk1, Mmab, Mospd1, Mov10, Mrps12, Msh2, mt-Co2, mt-Nd1, Mtg2, Myl7, Mylk2, Naa10, Nagk, Ncbp2,
Nkap, Nob1, Nova2, Nrcam, Nrip1, Nsmce4a, Nup160, Nup50, Olfml3, Paip2b, Pak1ip1, Parl, Parp12, Pdlim3, Pet100, Pfkm, Pgm2, Phka1, Phkb, Phospho2, Pja2, Pla2g7, Plscr1, Pnkd, Polr2d,
Pon1, Ppp1r3c, Ppp1r3d, Ppwd1, Prkab2, Prpf4b, Prrc2c, Psmc3, Pygo2, R3hcc1, Rad23b, Rbks, Rcn2, Rgs10, Rhbdf2, Rilpl1, Riok3, Rnasel, Rnf34, Rpap3, Rpl13, Rtca, Rtf1, Sar1b, Sass6,
Schip1, Sec14l5, Sel1l, Sema3c, Setd6, Sil1, Sin3a, Sirt4, Six1, Slc16a10, Slc16a3, Slc25a32, Smad3, Smarcd1, Smg7, Smim13, Smoc2, Smox, Smtnl2, Smyd1, Spcs3, Spryd3, Syk, Syngr1, Synm,
Tbk1, Tcerg1, Tcf25, Tgfb2, Thbs2, Them4, Tmem182, Tmem222, Tmem9b, Tnnc2, Trappc4, Trdn, Ttc28, Tubg1, Tubgcp2, Tyw5, Ube2b, Ubl3, Uchl5, Ugp2, Upf3b, Vill, Vldlr, Vrk2, Wdr18,
Wdtc1, Wls, Ywhag, Zc3h18, Zc3h7a, Zfand5, Zfp69, Zmat2
